# venetoclax_SNU-423

Organism: Homo sapiens
Source: Harmonizome dataset Tahoe Therapeutics Tahoe 100M Perturbation Atlas
Set type: drug perturbation
Association: gene-drug perturbation associations by differential expression of gene following drug perturbation
Measurement: gene expression by RNA-seq

venetoclax perturbation in SNU-423 cell line (Tahoe Therapeutics)

Increased expression (100):
- VIM (vimentin)
- HSP90AB1 (heat shock protein 90 alpha family class B member 1)
- HDAC9 (histone deacetylase 9)
- LDHA (lactate dehydrogenase A)
- HSP90B1 (heat shock protein 90 beta family member 1)
- BNIP3 (BCL2 interacting protein 3)
- IFIT3 (interferon induced protein with tetratricopeptide repeats 3)
- IQCJ-SCHIP1 (IQCJ-SCHIP1 readthrough)
- ENO1 (enolase 1)
- AKAP12 (A-kinase anchoring protein 12)
- DST (dystonin)
- KCNMA1 (potassium calcium-activated channel subfamily M alpha 1)
- SQSTM1 (sequestosome 1)
- HMGA2 (high mobility group AT-hook 2)
- ASPH (aspartate beta-hydroxylase)
- VCAN (versican)
- B2M (beta-2-microglobulin)
- IFIT2 (interferon induced protein with tetratricopeptide repeats 2)
- HSP90AA1 (heat shock protein 90 alpha family class A member 1)
- HLA-B (major histocompatibility complex, class I, B)
- GLIS3 (GLIS family zinc finger 3)
- HLA-E (major histocompatibility complex, class I, E)
- RPS12 (ribosomal protein S12)
- HIVEP2 (HIVEP zinc finger 2)
- NPM1 (nucleophosmin 1)
- CANX (calnexin)
- IMMP2L (inner mitochondrial membrane peptidase subunit 2)
- PLIN2 (perilipin 2)
- MAGI2 (membrane associated guanylate kinase, WW and PDZ domain containing 2)
- RPL23 (ribosomal protein L23)
- GOLGB1 (golgin B1)
- RND3 (Rho family GTPase 3)
- MT2A (metallothionein 2A)
- HLA-A (major histocompatibility complex, class I, A)
- PLOD2 (procollagen-lysine,2-oxoglutarate 5-dioxygenase 2)
- TRIO (trio Rho guanine nucleotide exchange factor)
- CDH13 (cadherin 13)
- PARP14 (poly(ADP-ribose) polymerase family member 14)
- GBE1 (1,4-alpha-glucan branching enzyme 1)
- EXT1 (exostosin glycosyltransferase 1)
- MACF1 (microtubule actin crosslinking factor 1)
- TPT1 (tumor protein, translationally-controlled 1)
- ZSWIM6 (zinc finger SWIM-type containing 6)
- AGAP1 (ArfGAP with GTPase domain, ankyrin repeat and PH domain 1)
- ZBTB38 (zinc finger and BTB domain containing 38)
- NAP1L1 (nucleosome assembly protein 1 like 1)
- FNIP1 (folliculin interacting protein 1)
- LRRFIP1 (LRR binding FLII interacting protein 1)
- CD44 (CD44 molecule (IN blood group))
- IFITM3 (interferon induced transmembrane protein 3)
- ITGA2 (integrin subunit alpha 2)
- INTS6 (integrator complex subunit 6)
- LAMC1 (laminin subunit gamma 1)
- VCL (vinculin)
- ABL2 (ABL proto-oncogene 2, non-receptor tyrosine kinase)
- SP100 (SP100 nuclear body protein)
- ATXN1 (ataxin 1)
- STAT1 (signal transducer and activator of transcription 1)
- FTL (ferritin light chain)
- APLP2 (amyloid beta precursor like protein 2)
- GPC6 (glypican 6)
- RPS8 (ribosomal protein S8)
- ANKRD1 (ankyrin repeat domain 1)
- CALR (calreticulin)
- RPS6 (ribosomal protein S6)
- IFI16 (interferon gamma inducible protein 16)
- PHF3 (PHD finger protein 3)
- IFI6 (interferon alpha inducible protein 6)
- PPP1R15A (protein phosphatase 1 regulatory subunit 15A)
- COL6A3 (collagen type VI alpha 3 chain)
- FRMPD4 (FERM and PDZ domain containing 4)
- RPL37A (ribosomal protein L37a)
- VMP1 (vacuole membrane protein 1)
- BICC1 (BicC family RNA binding protein 1)
- EFNA5 (ephrin A5)
- EIF2AK2 (eukaryotic translation initiation factor 2 alpha kinase 2)
- SAMD9 (sterile alpha motif domain containing 9)
- PGK1 (phosphoglycerate kinase 1)
- KYNU (kynureninase)
- FBXL7 (F-box and leucine rich repeat protein 7)
- ETS1 (ETS proto-oncogene 1, transcription factor)
- OSBPL8 (oxysterol binding protein like 8)
- STC1 (stanniocalcin 1)
- C6orf62 (chromosome 6 open reading frame 62)
- RHOBTB3 (Rho related BTB domain containing 3)
- PPFIBP1 (PPFIB scaffold protein 1)
- TNFAIP3 (TNF alpha induced protein 3)
- EIF3A (eukaryotic translation initiation factor 3 subunit A)
- SVIL (supervillin)
- MYH9 (myosin heavy chain 9)
- NEDD4L (NEDD4 like E3 ubiquitin protein ligase)
- RIGI (RNA sensor RIG-I)
- WWOX (WW domain containing oxidoreductase)
- JMJD1C (jumonji domain containing 1C)
- RAD51B (RAD51 paralog B)
- SMYD3 (SET and MYND domain containing 3)
- RFX3 (regulatory factor X3)
- BPTF (bromodomain PHD finger transcription factor)
- GRIN2A (glutamate ionotropic receptor NMDA type subunit 2A)
- FRMD4A (FERM domain containing 4A)

Decreased expression (100):
FN1, NAMPT, SPARC, UGCG, FTH1, HIF1A, ELL2, ITGB1, RTN4, NDRG1, TSC22D2, POLR2A, FLNA, PABPC1, TAPBP, ACTG1, ARF4, CCNL1, EGR1, ICAM1, POTEF, PHLDB2, HMGA1, NT5C2, RBM39,
P4HB, VEGFA, ATP13A3, MAP3K2, SBF2, FHIP1A, MARCHF6, SCD, PNISR, GNAS, TMEM41B, PIK3C2A, TUBB, RBPJ, TMEM123, MIS18BP1, RAB6A, THBS1, GAPDH, USP3, NFKBIZ, WTAP, NPEPPS, C3, ZNF292,
OGA, MED14, FOSL1, UBA6, PTBP3, COL1A1, FLNB, DENND5A, PDPK1, LCORL, SCARB1, RUNX2, HELZ, WASF2, ANLN, KHDRBS1, SLC22A4, WSB1, DUSP5, PTPN12, SNX9, FAM3C, SETD5, TENT4A, TFG,
BAZ2A, FUS, TXNRD1, CDC27, KLF7, FNDC3B, ZMIZ1, TBC1D12, ADAM17, TOP2A, ARPC2, WDR45B, RPRD1B, RNF145, ZFAND6, MED23, KDM5B, RASA2, AGRN, HBP1, MAP4, SAR1A, PDK3, GORASP2, MEF2D
